14d DIS
Rattus norvegicus, Enrichr library TG GATES 2020

Set type: genes differentially expressed in rat or human cells and tissues after a compound
Resource: https://toxico.nibiohn.go.jp/english/

Genes (74):
Ackr4, Acsm2, Aimp2, Akr7a3, Aldh1a1, Asns, Bcor, Ca2, Ccne2, Cmya5, Crybg2, Cyfip2, Cyp8b1, Cystm1, Eppk1, Extl1, Fabp2, Fam89a, Fbxl17l1, Fcgr3a, Fgf21, Gbgt1, Gcnt2, Gnl3, Gpr68,
Gsta3, H1f0, Herpud1, Hsd3b7, Hspb1, Ifit1, Il7r, Jun, Lgsn, LOC100910237, Lox, Lpin1, Lysmd4, Mafb, Masp2, Me1, Mpzl2, Nedd9, Osgin1, P2ry2, P4ha1, Pcp4l1, Pla2g2a, Pnpla3, Prlr,
Rchy1, Rpl7, Rsu1, RT1-Ba, RT1-CE5, Rt1-ec2, RT1-S3, RT1-T24-4, Rtp4, Skil, Slc13a4, Slc1a2, Slc29a1, Slc4a1, Stac3, Tle1, Tmed3, Tom1l2, Tprn, Tsc22d1, Ugt2b1, Vsig10, Zfp266, Zfp593
